Organism: Mus musculus
Source: Enrichr library HDSigDB Mouse 2021
Set type: gene signatures collected for Huntington's disease research
Resource: https://www.hdinhd.org/

Genes (83):
- Cd68 (CD68 antigen)
- Mettl6 (methyltransferase 6, methylcytidine)
- Slc25a33 (solute carrier family 25, member 33)
- Pdlim2 (PDZ and LIM domain 2)
- Epn1 (epsin 1)
- Fyco1 (FYVE and coiled-coil domain containing 1)
- Il18 (interleukin 18)
- Osbpl10 (oxysterol binding protein-like 10)
- Gpnmb (glycoprotein (transmembrane) nmb)
- Mlec (malectin)
- Sln (sarcolipin)
- Myl4 (myosin, light polypeptide 4)
- Tdrp (testis development related protein)
- Pld3 (phospholipase D family member 3)
- Vldlr (very low density lipoprotein receptor)
- Armh4 (armadillo-like helical domain containing 4)
- Hal (histidine ammonia lyase)
- Enox2 (ecto-NOX disulfide-thiol exchanger 2)
- Sgk1 (serum/glucocorticoid regulated kinase 1)
- Fam204a (family with sequence similarity 204, member A)
- Ptpre (protein tyrosine phosphatase receptor type E)
- Ap2a1 (adaptor-related protein complex 2, alpha 1 subunit)
- Nek3 (NIMA (never in mitosis gene a)-related expressed kinase 3)
- Tmtc1 (transmembrane and tetratricopeptide repeat containing 1)
- Ift122 (intraflagellar transport 122)
- Pcdhb19 (protocadherin beta 19)
- Chic2 (cysteine-rich hydrophobic domain 2)
- Cpsf6 (cleavage and polyadenylation specific factor 6)
- Kcnc4 (potassium voltage gated channel, Shaw-related subfamily, member 4)
- Uap1l1 (UDP-N-acetylglucosamine pyrophosphorylase 1 like 1)
- Uchl1 (ubiquitin carboxy-terminal hydrolase L1)
- Hoxd8 (homeobox D8)
- Golga2 (golgin A2)
- Ctsk (cathepsin K)
- Spacdr (sperm acrosome developmental regulator)
- Lat2 (linker for activation of T cells family, member 2)
- Hdc (histidine decarboxylase)
- Neu2 (neuraminidase 2)
- Pms2 (PMS1 homolog2, mismatch repair system component)
- Per1 (period circadian clock 1)
- Eps15 (EGFR pathway substrate 15)
- Slc66a1 (solute carrier family 66 member 1)
- Sema3b (sema domain, immunoglobulin domain (Ig), short basic domain, secreted, (semaphorin) 3B)
- Usp4 (ubiquitin specific peptidase 4)
- Vash1 (vasohibin 1)
- Cntnap2 (contactin associated protein-like 2)
- Afmid (arylformamidase)
- Prpf40a (pre-mRNA processing factor 40A)
- Tsr2 (TSR2 20S rRNA accumulation)
- Pdxdc1 (pyridoxal-dependent decarboxylase domain containing 1)
- Irf5 (interferon regulatory factor 5)
- Gtf3c4 (general transcription factor IIIC, polypeptide 4)
- Dyrk1b (dual-specificity tyrosine phosphorylation regulated kinase 1b)
- Cpd (carboxypeptidase D)
- Kcnh2 (potassium voltage-gated channel, subfamily H (eag-related), member 2)
- Tmem132a (transmembrane protein 132A)
- Selenoi (selenoprotein I)
- Gca (grancalcin)
- Lrp11 (low density lipoprotein receptor-related protein 11)
- Lgals3 (lectin, galactose binding, soluble 3)
- Chrng (cholinergic receptor, nicotinic, gamma polypeptide)
- Vmp1 (vacuole membrane protein 1)
- Amhr2 (anti-Mullerian hormone type 2 receptor)
- Ccl8 (C-C motif chemokine ligand 8)
- Hacd1 (3-hydroxyacyl-CoA dehydratase 1)
- Elk4 (ETS transcription factor ELK4)
- Fbxl13 (F-box and leucine-rich repeat protein 13)
- Tle4 (transducin-like enhancer of split 4)
- Trem2 (triggering receptor expressed on myeloid cells 2)
- Map3k7cl (Map3k7 C-terminal like)
- Cpne2 (copine II)
- Rbmx (RNA binding motif protein, X chromosome)
- Slc23a3 (solute carrier family 23 (nucleobase transporters), member 3)
- Ly9 (lymphocyte antigen 9)
- Mmp3 (matrix metallopeptidase 3)
- Atrip (ATR interacting protein)
- Mid1ip1 (Mid1 interacting protein 1 (gastrulation specific G12-like (zebrafish)))
- Klhl23 (kelch-like 23)
- Cacna2d3 (calcium channel, voltage-dependent, alpha2/delta subunit 3)
- Myh8 (myosin, heavy polypeptide 8, skeletal muscle, perinatal)
- Hspa2 (heat shock protein family A (Hsp70) member 2)
- Ghsr (growth hormone secretagogue receptor)
- Spag5 (sperm associated antigen 5)

Set: Genes Up-Regulated In Expression In HSALR 20B Myotonic Dystrophy Mice Treated With ASO 445236 Vs WT Mice GSE38962
Study: GSE38962
